Hmc3 Ketamine 2R6R-Hnk 2S6S-Hnk GSE134782 5
Homo sapiens, Enrichr library RNAseq Automatic GEO Signatures Human

Study: GSE134782
Set type: genes differentially expressed between conditions of a GEO RNA-seq study

Up-regulated or higher (250):
ABCA2, ACSF2, ACSS2, ACTG1, ACTR1B, ADAMTSL4, ADGRA2, ADGRB2, AGRN, AIF1L, AIP, AKR1A1, APH1A, ARFGAP1, ARL2, ASNS, B4GALNT4, BCAM, BOK, BTBD2, C1orf198, CBS, CCHCR1, CCN1, CDHR1,
CDK18, CDKN1A, CELSR1, CLIP2, CLSTN3, CNN2, COL5A1, COL6A1, COL6A2, COL8A2, COMT, CPNE1, CPSF1, CSNK1D, CTSF, CUEDC2, CUL7, DAP, DCHS1, DHCR7, DKK3, DOCK6, E2F1, EEF1A2, EEF1G,
EEF2, EFEMP2, EGR1, ENO2, ERCC2, ERFE, ERGIC3, FAM234A, FANCG, FASN, FBLN1, FDFT1, FDPS, FDXR, FER1L4, FGFR4, FKBP8, FLNA, FLOT1, FLOT2, GAA, GALK1, GDI1, GNAS, GPX4,
GRAMD1A, GSTP1, H1-10, H6PD, HACL2, HCFC1R1, HDAC6, HELZ2, HLA-A, HLA-B, HLA-C, HLA-E, HMG20B, ICAM5, IDH2, IFITM3, IGFBP5, IGFBP7, INSIG1, ITGB4, ITM2C, ITPR3, KDELR3, KIRREL3, KLC4,
KRT17, KYAT1, LAMB2, LBH, LGALS3BP, LHPP, LLGL1, LMCD1, LOC102724560, LONP1, LOXL2, LPCAT4, LRP1, LRP10, LRP5, LRRC3, LTBP4, MACROD1, MAGED1, MAGED2, MAN2C1, MARK4, MDGA1, MEIS3, MELTF,
MFGE8, MIB2, MICA, MKNK2, MMP24, MPI, MRC2, MT-CO1, MTA1, MVD, MYBL2, MYL6, MYL9, MYO1C, MYRF, NAB2, NECTIN2, NELFE, NHSL3, NID1, NIPSNAP1, NISCH, NNMT, NOP53, NOTCH3,
NPAS1, NPPB, OBSL1, OLFML2A, P3H4, PACS2, PALM, PCED1A, PCK2, PCSK9, PDXK, PER1, PEX6, PFKL, PHF1, PHGDH, PLD3, PLXNA1, PLXNB2, PPME1, PRDX5, PSAP, PTK7, PTPRF, PXDC1,
PYCR1, QPCTL, RAB43, RABL6, RALGDS, RBCK1, RFNG, RGL2, RNASEH2A, RNF123, RNF157, RNPEPL1, RPL10, RPL13A, RPL15, RPL18, RPL18A, RPL28, RPL29, RPL8, RPLP0, RPLP1, RPS10, RPS11, RPS2,
RPS29, RPS2P5, RPS5, SBF1, SBNO2, SCD, SDC3, SEMA5A, SERF2, SGSM3, SH3PXD2B, SHMT2, SLC25A1, SLC25A6, SLC35H1, SLC37A4, SLC44A2, SPATA20, SREBF2, ST6GALNAC6, STAT2, STK11, STK25, SUN2, SURF4,
SYNGR1, TAGLN, TBC1D16, TBC1D9B, TECR, TGFB1I1, THOC6, TK1, TMED9, TMEM120B, TMEM259, TMEM54, TNNT1, TP53I11, TPI1, TRAF7, TRIB3, TSPAN18, TSPO, VAT1, VEGFB, VKORC1, WBP2, YIPF2, ZER1

Down-regulated or lower (250):
ACTR3 ADAM9 ADAMTS1 AHNAK ALCAM AMD1 ANLN ANXA1 ANXA2 ARL6IP1 ATP2B1 ATP5PB ATP6V1D BAZ1B BCLAF1 BICC1 BIRC6 BZW1 C11orf58 CALM1 CALM2 CAND1 CANX CAPRIN1 CAPZA1
CAV1 CCND1 CCT2 CCT5 CCT6A CCT8 CDC27 CDC42EP3 CDC5L CDK6 CDV3 CENPF CEP55 CHORDC1 CIP2A CLIP1 CLTC CNBP COPB2 CPA4 CPD CSDE1 CSE1L CTNNAL1 CUL4B
DCAF13 DCBLD2 DDX1 DDX18 DDX21 DDX3X DDX46 DHX15 DHX9 DKK1 DLC1 DLG1 DNAJA1 DNAJC10 DNAJC9 DNM1L DSP EID1 EIF1AX EIF3A EIF4G2 EIF5 ETF1 FAM13B FAM91A1
FGF5 FRMD6 G3BP1 GDI2 GFM1 GMFB GNAI3 GNG10 GPD2 GREM1 H2AZ1 H3-3B HAT1 HECTD1 HIF1A HIGD1A HMGB1 HNRNPA1 HNRNPA2B1 HNRNPA3 HNRNPH1 HNRNPH2 HNRNPK HNRNPM HNRNPR
HNRNPU HSP90AA1 HSP90B1 HSPA4 HSPA5 HSPA8 HSPA9 HSPD1 HSPH1 IPO7 IQGAP1 ITGB1 KIDINS220 KIF11 KIF3B KIF5B KPNA2 KPNB1 KRT7 LBR LDHA LDHB MAP1B MAPRE1 MATR3
MEST MET METAP2 MKI67 MRPL3 MSH6 MT1E MYO10 MYO1B MYOF NAA15 NAA50 NACA NCAPG NCBP1 NETO2 NIN NOP58 NPM1 NRIP1 NRK NUCLEOLIN NUP107 ODC1 OLA1
OPA1 OSBPL8 PAICS PALM2AKAP2 PAPOLA PCM1 PEG10 PIK3C2A PLCB4 PLOD2 PLRG1 PLS3 POLR2B PPP1CB PPP2CA PRDX1 PRKAR1A PRPS1 PRRC2C PSMA3 PSMA4 PSMC1 PSMC2 PSMC6 PSMD1
PSMD14 PSME4 PTPN11 RANBP2 RAP1B RARS1 RCAN1 RPL6 RPL7 RPS24 RPS27A RRM1 RRN3 SACS SEMA3C SEPTIN11 SERBP1 SERPINE1 SET SF3B1 SFPQ SH2D4A SLC38A2 SMARCA5 SMC4
SMG1 SMS SMURF2 SOAT1 SOD1 SRSF1 SRSF10 SRSF3 STAG1 STAG2 STRAP STT3B SUB1 SUMO1 SUPT16H SYNCRIP TAOK1 TARDBP TARS1 TCP1 TES TFRC TGFBI THBS1 TM9SF3
TNC TNPO1 TOP1 TOP2B TRA2B TRIP12 TWF1 TXN TXNRD1 UAP1 USP9X UTP20 VDAC3 VPS35 WDR43 XRCC5 YWHAQ YWHAZ ZBTB38 ZC3H15 ZFHX4 ZFR ZMPSTE24 ZNF326 ZNF664
